Gene list: CPC014 MCF7 24H-s1485-10.0
Species: Homo sapiens
Database: Enrichr library LINCS L1000 Chem Pert
Set type: genes differentially expressed after treatment with a drug or compound
Resource: https://clue.io/

Up-regulated or higher (72):
KIAA0509, MEIS3P1, AGRN, ADGRE5, HSF4, ITGB2, ZNF862, CRIPT, COMMD8, ISG20, HRC, DNAJC22, NCR3, ERLIN1, KLHL21, PIGF, ECEL1, TGFB2, ACAD8, H2BC8, ITGA4, OGFOD1, BCLAF1, LST1, ANKRA2,
ARF6, NQO2, CREBL2, DISC1, DSN1, CNPY4, FAM149B1, CA3, CDH6, DHRS9, ATG4A, CYP3A43, TCF3, CDK10, ADK, IREB2, AKAP13, HAVCR1, CEP57, INPP5B, IFT74, EEF1D, EAF2, DNAH9, CREB1,
PTPN21, MTMR7, CAST, MEAK7, KDM6A, MAP2K2, C1orf35, KCNK7, SCAF4, IRF1, EPHA3, ARHGEF10, DTNA, MVB12B, KLKB1, LDLRAP1, CAPZA2, CNOT6, SYNRG, NBR1, CTTN, NTS

Down-regulated or lower (93):
AAK1, ABCG1, ACTB, ACTL7A, ADAM5, ADAMTS7, AGFG2, AKAP13, ALDH3B1, ALDH6A1, ALDOC, ANK2, ANKRD2, ANKRD36BP2, APEH, ARHGAP35, ARL4C, ARRB2, ASMT, ATP2A3, ATXN7L1, AUP1, B3GALT1, BLK, BLTP1,
CALML3, CALY, CAPN3, CASP10, CAT, CCDC15, CCL5, CD3G, CDK16, CDK4, CENPN, CES3, CHKB, CHTOP, COA1, COPB2, CRISP3, CTRL, CYP20A1, DCUN1D4, DECR1, DENND3, DHX9, DNAH17, DSP,
DUSP3, DVL2, EEF1D, EHMT1, ELK4, EXOC7, FLT1, FN1, GAP43, GATA4, GGA2, GHRHR, GPLD1, GREM1, GREM2, GRTP1, GTF3A, KIF14, LAGE3, LBR, LRRC41, LSR, MFNG, MNAT1, MOG,
MTCL1, MYL9, NSUN6, PAICS, PGGHG, PGRMC1, RAB27A, RALA, RFX5, RRN3, ST3GAL5, STUB1, TACC2, TM9SF3, TOPBP1, TPM1, WASF3, ZDHHC6
